Cadmium Chloride 24947 rat GSE9480 sample 3414
Rattus norvegicus, Enrichr library Drug Perturbations from GEO

Study: GSE9480
Set type: genes differentially expressed after treatment with a drug or compound
Resource: http://www.ncbi.nlm.nih.gov/geo/

Up-regulated or higher (281):
Acbd6, Adam32, Adam3, Afg1l, Ak7, Arl9, Arpc2, Asns, Atf4, Atox1, Bag5, Bcap29, Bnip3, Bsg, Btbd16, Btf3, Btg2, Cabs1, Cage1, Capza3, Catspert, Ccdc179, Ccdc181, Ccl2, Cd46,
Cd59b, Cdkn3, Cdrt4, Cdyl, Cfap144, Cfap184, Chrne, Clk1, Cmtm2a, Cnbd2, Commd3, Cops5, Cops9, Cox6b2, Cpne5, Creld2, Cst8, Cul3, Cxcl1, Cyp1b1, Cep295nl, Ddx1, Ddx5, Defb24, Dnaaf1,
Dnajb13, Dnajb3, Dnajb7, Dnajc15, Dnajc2, Dynlt1, Egr1, Eif1b, Eif2s2, Eif3c, Eif3m, Elob, Fabp5, Fabp9, Fam209a, Fam220a, Fam50b, Fancd2os, Fgl2, Ftl1, Fxr1, Gapdh, Garin5a, Gkap1, Gstm5,
Gtsf1l, Hils1, H2ap, HBA1, Hbb-b1, Hmgb4, Hmox1, Hp, Hpx, Hspa5, Hypk, Idi1, Ier3, Ifitm3, Ift43, Ift74, Kcmf1, Kdm4d, Kiz, Klhl10, Ldhal6b, Ldhc, Lgals3, Hbbl1, LOC100360491,
LOC100360828, LOC100361467, LOC100362049, LOC102551114, LOC100363838, LOC100365770, LOC100912109, LOC363306, LOC501476, C3h20orf96, Samd13, H2bl1, Akap19, LOC688090, Hbb-bt, C5h8orf88, Cimip1, 1700013G24Rikl, Lpcat3, Lrrc18, Lrrc46, Lrrc51, Lrrc58, Mcl1, Mea1,
Meig1, Mgp, Mlf1, Mns1, mt-Co1, mt-Nd1, Mt1a, Mt2, Mt3, Mtch1, Mtmr6, Mtx2, Mycbp, Nampt, Nasp, Ndrg1, Nipsnap3b, Nop10, Ntan1, Ntpcr, Oscp1, Pabpc1, Pacrg, Papolb, Pdcd5,
Pfdn6, Phf7, Phospho2, Pigp, Plaat5, Ppp1cc, Ppp1r2, Prss37, Prss40, Psmc2, Psmc3, Psmd12, Psmf1, Ptgs2, Ptp4a1, Ran, Rangrf, Rbm3, Recql, Spmip11, 1700009N14Rikl, Tmbim7, Erhl1, Cfap90, Prxl2a,
Cfap161, Cracd, Hpf1, RGD1560720, C3h20orf144, Hmgb4l9, Spmip6, Cfap126, Rnf125, Rnf138, Rnf38, Ropn1l, Rpl11, Rpl13a, Rpl21, Rpl22l1, Rpl23a, Rpl24, Rpl29, Rpl31, Rpl32, Rpl34, Rpl35, Rpl37, Rpl38,
Rpl5, Rpl7, Rps18, Rps20, Rps21, Rps23, Rps25, Rps26, Rps27a, Rps3, Rps3a, Rps5, Rps7, RT1-A3, RT1-CE12, Rufy3, Sat1, Scp2d1, Sdc4, Serf1, Serf2, Serpina3n, Sh3glb1, Siral2, Slc16a7,
Slc22a5, Slc27a2, Slc7a11, Smc1b, Smpx, Snrpc, Spa17, Spag5, Spata1, Spata21, Spata7, Spmap2, Sqor, Stab2, Stard6, Sugt1, Supt20h, Svip, Sycp2, Sycp3, Taf9, Tax1bp1, Tbpl1, Tcfl5, Tekt2,
Tf, Timp1, Tmco5a, Tmem248, Tmsb15b2, Tnnc1, Tpt1, Tram1, Trim37, Tsks, Tssk2, Tuba8, Txn1, Txnrd3, Ubc, Ugdh, Uqcc2, Uqcr10, Vasp, Vegfa, Washc3, Wbp11, Ybx1, Ybx3, Ywhaq,
Zcchc9, Zfand4, Zfp36, Zfp36l1, Zfp819, Zpbp

Down-regulated or lower (319):
Abhd16a, Abhd2, Abhd4, Acsbg1, Actb, Actl7b, Adam2, Add3, Adtrp, Agpat2, Akap3, Akr1a1, Aldh1a1, Aldoa, Amfr, Ankrd9, Ap3b1, Aqp7, Aqp9, Asb13, Asb9, Asrgl1, Atp1b1, Atp5f1b, Atp5f1c,
Atp5f1e, Atp5mc3, Atp5mk, Atp6v0e1, Azin2, Bag1, Bbs1, Bcl2l14, Bscl2, Cadm1, Calm2, Calm3, Ccdc92, Ccna1, Cct4, Cd36, Cd81, Cdc34, Cdc5l, Cdv3, Cetn1, Cfap97, Chchd10, Ciapin1, Cib1,
Cimap1a, Cmas, Cnbp, Cnot1, Cog6, Coil, Col1a2, Col22a1, Col3a1, Cox4i1, Crat, Crip2, Csnk2b, Cyp11a1, Cyp17a1, Dbil5, Dctpp1, Ddx39a, Ddx46, Dhx30, Diablo, Dnpep, Dync2h1, Efhd1, Eif1,
Eif3l, Eif5a, Ell2, Elof1, Eno1, Espl1, Fa2h, Fabp3, Fam216a, Fam221b, Fau, Fkbp4, Fth1, G6pc3, Gde1, Ggn, Ggnbp1, Ghitm, Glul, Gnb2, Grina, Gsg1, Gsta1, Gsta5, Gstm1,
Gstm2, Gsto2, Gstt3, Hao2, Haus4, Hnrnpa0, Hnrnpl, Hsd3b1, Hsp90ab1, Hspb9, Ifi27, Igfbp2, Igfbp7, Insl6, Ints4, Ip6k1, Itm2b, Izumo4, Kat7, Katnb1, Kctd16, Kdelr2, Kdm2b, Lancl1, Laptm4a,
Laptm4b, LOC100363351, LOC100910603, LOC257642, C16h13orf46, Cfap20dc, Cep128, Kifbp, C16h10orf53, H2az2, Rps2-ps42, Oaz2, Smim13, Lsm2, Maged1, Mapk3, Marcksl1, Mcm7, Med10, C1h10orf62, Mgll, Mgst1, Mier3, Mif4gd, Mmd2,
Morf4l1, Mrfap1, mt-Co2, mt-Cytb, Naa38, Ncaph, Ncoa4, Ndufa1, Ndufb9, Ndufs3, Ndufv2, Nedd8, Nnt, Noxred1, Npepps, Nsd2, Nudt18, Nup35, Nupr2, Nxt1, Oaz1, Odc1, Odf1, Odf2, Oxr1,
Park7, Pcbp1, Pcbp2, Pcgf5, Pdhb, Pebp1, Penk, Pgam2, Pgp, Pgs1, Phf2, Phospho1, Pim1, Pkig, Pmfbp1, Ppa1, Prdx4, Prkaca, Prm1, Prpf8, Prrc2a, Psap, Psma2, Psma6, Ptbp1,
Ptpa, Pttg1, Qrich2, Rab28, Rabl2, Rack1, Rchy1, Reep6, Resp18, Retsat, Arhgap20l1, C10h5orf47, C2h4orf46, Rbbp4l1, C8h11orf71, Rhbdd3, Rnaseh2a, Rnf10, Rnf19a, Rnf25, Rnf7, Rogdi, Rpl10a, Rpl18a, Rpl22,
Rpl23, Rpl27, Rpl41, Rpl6, Rpl8, Rplp0, Rplp1, Rps12, Rps15, Rps28, Rps4x-ps13, Rps6, Rps9, Spaca9, RT1-Bb, Samd8, Sap130, Saxo4, Sec13, Selenof, Selenop, Serpinb6a, Sertad2, Sf3b4, Sgms1,
Sh3gl3, Shc4, Skic8, Skp1, Slc25a3, Slc27a1, Slc29a1, Slc36a3, Slc7a5, Slc7a8, Smg9, Smim24, Snrpb, Sod1, Sord, Spaca3, Spata19, Spcs2, Spint2, Sptan1, Srgn, Stard10, Stmn1, Sugp2, Swi5,
Tcea2, Tcp1, Tcp11, Tdrd1, Tdrd7, Thrap3, Tm9sf2, Tma7, Tmbim6, Tmem147, Tmem184c, Tmem209, Tmem214, Tmem230, Tmem53, Tmem59, Tmem97, Tmsb4x, Trim17, Tspan6, Ttc21b, Tuba4a, Tubb2a, Txnip, Ubb,
Ube2c, Ube2j2, Ube2s, Ubxn1, Ubxn6, Uchl5, Uqcrc1, Uqcrfs1, Uqcrq, Usp44, Vdac2, Wdr74, Wipi2, Xkr8, Ybx2, Ypel1, Zc3h15, Zdhhc19, Zmiz2
